TAAR1
Homo sapiens, Harmonizome dataset LINCS L1000 CMAP CRISPR Knockout Consensus Signatures

Link: https://ncbi.nlm.nih.gov/gene/134864
Set type: gene perturbation
Association: gene-gene associations by differential expression of gene A following perturbation of gene B
Measurement: gene expression by L1000 assay

Increased expression (250):
POLG2, NOTCH2NLA, EFHD1, MRPS16, PEG3, PEG10, NPIPB3, ISG15, ARHGAP29, APOD, PROM1, TIMM22, PLK2, XIC, CX3CR1, IFI27, MGLL, DNAJC12, IER5, PLAAT3, WT1, BCHE, BASP1, IFI44L, SCGB2A2,
SAMD4A, ABCG2, SCGB2A1, AHR, LGALS1, HSPA1A, SRPX, STK10, SFRP4, ARID4A, MYOF, PIP, GUSBP3, ATXN1, IFIT1, VCL, MYBPC1, RAB11FIP1, MLPH, TNFRSF10B, GPM6B, MAOB, EFNA1, KLF6, RASSF2,
DLK1, IRF7, SPAG9, SPINK2, KAZN, AHNAK, JMJD1C, PDGFRL, CXCL5, SERPINB2, IGF2BP3, SYT17, RHOF, MAGED1, HSPB8, RFTN1, SLC39A6, ETNK1, NCALD, GREB1, MX1, PBX3, CSAD, WASL, OLFML2A,
SELE, DLG5, OSR2, GSDME, TM4SF1, SPON1, BICD1, CRIP1, KLK5, GOLGA8H, PTHLH, CLEC11A, KRT19, KRT7, TSC22D2, NAV3, DEGS1, DUSP10, DNAJB1, IFI6, HOXB2, ELF4, HOXB6, GULP1, RNASE1,
NID2, MATN2, HEATR1, AMIGO2, ZNF652, SNX11, USP32P2, MYLIP, LAMP5, NAP1L2, MAGED2, PLP1, CPM, SMURF2, VNN1, ZNF516, KLHL41, DHRS2, JPT1, MEF2C, SOAT1, RUNX3, PPFIBP1, RUFY2, ADGRG6,
NXN, ATF3, OSBPL1A, SULT1C2, NEU1, LCP1, PFKM, ARMCX6, ENTREP1, SGPL1, COL4A5, PPP1R15A, SIDT2, POLR3G, CXCL8, ADO, PLCE1, NLRP2, ALDH1A2, REEP1, CD81, ZW10, LAT2, BAD, LGALS3,
ARMCX3, RBMS1, COX8A, TFAP2C, SPATA20, HSPA2, CCL23, TBC1D8, TTN, CAV2, EDNRA, GALC, ADAM8, FJX1, RAB8B, SPP1, MITF, MARCKS, IGFBP4, TUBB2A, IRS2, SPARCL1, ZBTB10, TENT5A, UBE2Z,
S100A11, BIRC3, RRAD, NR3C1, QKI, DKK1, HELLS, CD83, LPCAT1, ATXN3, VAMP8, MEIS1, SCAF4, SAT1, HMBOX1, CCR7, F2R, WWTR1, PRDX1, SYNGR3, PDLIM2, CYBRD1, BAZ1A, NXT2, DDX3X,
COL9A3, SGCE, CTH, ADCY7, ANO1, CTNND1, SLC43A3, HOXB7, ZNRD2, ANXA6, NVL, DUSP5, PAWR, PXDN, CALML5, RRAGD, RIPK2, SCGB1D2, TTC39A, NIP7, QPRT, HAL, DAAM2, PRSS21, AMH,
DRC9, TFPI2, SPRY1, CAPN2, FSTL1, BBOF1, TTC17, NUP210, RP2, HSPA4L, NBPF10, EIF5, COG7, MBL2, CAV1, HOMER1, LRRC17, SPATS2L, TRIM37, COLEC12, SCUBE2, SHCBP1, ITPRID2, ADGRG2, CTTN

Decreased expression (249):
LTF, CHEK2, CEMIP, CHI3L1, USP7, PRDX2, LYZ, TMEM158, OLFM4, GNAS, S100A8, KDM5D, LUM, SERPINA1, STAP2, GPX2, S100A9, CXCL9, H1-0, GPNMB, GREM1, ALOX5, TIMM9, CIAO3, DACH1,
EIF1AY, CEACAM1, EPHB2, NDRG1, SCD5, C1R, GRIA2, TPSAB1, SDC1, PCP4, CPE, LMO3, GGH, ADM, ZDHHC6, RPS4Y1, IPO13, NOX1, SMAGP, MMP9, ARHGEF12, CFB, HLA-DQA1, AKR1C3, AUTS2,
JCHAIN, SATB2, PLA2G2A, CFI, GPI, SERPINB5, CD2, FCER1A, AURKB, IL7R, TCEA1, WTAP, S100A12, CLIC4, HMGCS2, RARRES2, TATDN2, TMEM176A, FABP1, SLCO4A1, SERPING1, PITX1, SLC6A8, C1S, TCTN2,
TGFBI, PTPRO, MAL, TMEM176B, PLN, MOXD1, HSD11B2, DUOX2, ATP10B, CNN2, GBP1, HBB, HBD, RNF43, CEACAM7, FOXF1, CDX1, GSTO1, CCL20, TECR, BPI, OPHN1, GPSM2, REG1A, FHL1,
DEFA4, CEACAM6, GCA, IDH2, SRD5A1, DEFA6, ST14, LGALS4, EFEMP1, FBLN1, FBXL5, LPAR6, CCNB2, TRAF5, CAMP, UMOD, MMP12, GALNT12, SH3BGRL3, ALG5, FUT3, NEK2, RCN2, BCL11A, SELENBP1,
NDC80, SPRR1A, CPA3, NMU, SSX2IP, KANK1, IDO1, CD74, DPEP1, DPYSL3, TADA2A, DDAH1, TMT1A, CEACAM5, MYH11, BCR, TMPRSS4, UGT2B28, IGFBP5, KDM7A, CEACAM8, EIF5A, SPOCK1, PIGR, DCXR,
MGAM, ARPC4, GBP2, CCR2, OIP5, ROBO1, CXCL11, TPD52L1, REG3A, ACAA2, PRKACB, STK24, LCN2, CSTA, SUB1, SCNN1A, ZFP36L2, SULF1, IGFBP6, PGAP2, HMGB1, CYP4F3, DDR2, CLEC10A, ALDH2,
PGLYRP1, MFGE8, GCH1, ANO10, CDK5, CXCL12, FGFR3, BDKRB1, FKBP5, BIRC5, CHST2, CELP, CEL, ENTPD6, PCSK1, LOX, IMPA2, SP140L, ADH1B, STC1, TIMP3, ADAMDEC1, RALYL, CD52, NEO1,
NRGN, GARS1, NIF3L1, DLD, HK2, BSG, CTSS, SPAG5, SPINK5, NARF, FGF7, HNRNPL, C3, AHSP, ALDH1B1, PAK1, LGR5, BTF3P11, LTB, VSNL1, FNBP1L, NEBL, SNX7, GPA33, CMPK1,
DPM3, MRPL19, SOCS2, HMGB2, SERPINA3, RASAL1, SELENOP, CASP1, MDFIC, ALDOB, TCN1, HYAL2, ELP1, CTSB, SREBF2, STK38L, CHPT1, ATP2A3, DUT, SLC4A1, ACO1, PSRC1, CEP57, CALR
